Gene set: SETDB1
Species: Homo sapiens
Database: Harmonizome dataset LINCS L1000 CMAP CRISPR Knockout Consensus Signatures
Description: SET domain, bifurcated 1. This gene encodes a histone methyltransferase which regulates histone methylation, gene silencing, and transcriptional repression. This gene has been identified as a target for treatment in Huntington Disease, given that gene silencing and transcription dysfunction likely play a role in the disease pathogenesis. Alternatively spliced transcript variants of this gene have been described.[provided by RefSeq, Jun 2011] (NCBI Entrez Gene Database, 9869)
Link: https://ncbi.nlm.nih.gov/gene/9869
Set type: gene perturbation
Association: gene-gene associations by differential expression of gene A following perturbation of gene B
Measurement: gene expression by L1000 assay

Increased expression (250):
SYNGR3 GNAS S100A10 PCCB CXCL8 PTGER4 ITM2C MATN2 JMJD6 CLTB FTH1 PTCH1 HSPA1A UCHL1 S100A7 TNIP1 CLIC3 HMOX1 CEACAM7 IER5 AREG KRT14 SAT1 CDKN1A HSPA6
ZMAT3 MXRA7 RELB PROM1 ATF3 GPRC5A PTHLH SCPEP1 HOMER1 LRP4 HSPH1 SIK1 TGFA PUF60 DLK1 SLC7A5 EDN3 AQP3 PI3 ADO MAB21L2 MIR22HG PAPSS2 AMOTL2 FOXD1
POLG2 RGS3 EIF3F CTSK FCGBP FAM162A DNAJC2 MMP3 GABARAPL1 MCL1 FHL2 IFI27 TUBB2B TBCB KLF4 RAB29 AKR1B10 EIF5B SMAD3 EPHA2 TNFRSF10B SLC2A1 PRAME CYP26B1 PRSS23
NEDD9 PNMA8A LAMB1 PHLDA3 DSP RNF125 LEFTY1 SPP1 NUTF2 TGFBI SIDT2 NVL SAMD4A CCNA2 COLGALT2 NPY1R CRYAB BCAS1 PMP2 MPDZ ANXA1 MKNK2 RRP12 PCDH9 NFATC3
SEMA5A NEU1 DNAJC12 TH ACAA1 GADD45A ATP5F1E TCN1 ZIC1 ZDHHC7 TAP1 MT1X SLC12A2 LAMC2 KIF2A TXN GEM XIC HSPA8 MUC5B PRPF4 TFF3 FGF1 IKBKE SOBP
RHCG ISG15 ARPC1B PLCE1 KRT13 TAC1 NOTCH1 COL9A3 YBX1 KDSR CLCA4 KIF13B PLAAT3 CYTL1 COL6A1 HSPA5 BAMBI COQ10B CD9 ANXA6 TALDO1 CYP1A1 BMP7 SRPX DYNLL1
LY6E H2AC6 CHST11 FSTL1 FABP4 MAOA ITIH5 LRRFIP1 HSPB8 CSTB GNLY NXPE3 SERPINB4 UBFD1 ARPC5L MS4A12 MDH2 EGR2 ANXA2 ABHD4 QPRT SLC31A2 COL16A1 LGALS3BP TIMP1
DDX21 KRT6A CYP27B1 ELF1 TXNL4A ADAM8 H2BC12 LGALS1 RND3 PLOD3 MAP9 IL1B KLK10 CD14 EEF1D VPS4B TMEM255A AGTPBP1 DDIT3 GAPDH MAGEA1 HSPA2 TM9SF3 ATP6V0B MVP
HK2 LDHB RRAGC PLXNA1 NKX2-2 NAMPT MGLL COL14A1 WBP4 PLAUR PFDN2 RNF114 MAGEA4 LRP1B MAP1LC3B DNAJB2 RHOF ACSF2 PSMA7 C1S ABCA8 RPS27L VLDLR ARL14 ADH5
MAFG BHLHE41 HLA-B RGS16 NDUFB2 CXCL2 KRT15 LAMP1 ZG16 PTPRE HOPX CCND3 CPSF6 ABCB1 S100P SPRR1B ID3 G0S2 GPR137B SP110 KRT20 PTGES SYNM IGSF3 PPIF

Decreased expression (248):
ZDHHC6, USP7, LTF, MAMLD1, H1-0, CPB1, IKZF1, HPGD, CPE, CRISP3, CPA3, CNN3, NR2F1, CDC42EP3, GATM, TMEM158, HP, SNAP25, AZGP1, INSIG1, HNMT, CRABP2, COL4A5, ADIRF, SMARCA1,
SLC37A4, TACSTD2, SRSF1, NUSAP1, ETS2, NTS, CLU, NREP, CD52, ACSL5, ALG8, CASP1, DUSP1, DNAJA3, FASN, GSTA1, FOLR1, BCL11A, ALDH3A2, ARHGEF12, MRTFB, FBXL5, CP, AKR1C3, BASP1,
PPP3CB, PRDX2, NPY, LOX, COL4A6, ARG1, MGP, MAP7, BCAT2, ST6GALNAC5, ARMCX2, SNX11, TUG1, TPSAB1, DCK, RPL10, IDO1, MGAM, CXCL9, DACH1, RBM3, DEPP1, MEIS2, EPAS1, GALNT6,
CEP15, APOA1, NQO1, APOC1, RHOB, NPM3, APOC3, CPS1, SH3BGRL, PPP1R3C, CPVL, INPP5A, TRMT5, DEFA4, TIA1, ARHGAP29, OIP5, SNCA, GIMAP6, CAMP, LCP2, CITED2, RPS4Y1, MGST2, CAND1,
DHCR7, P4HB, APOB, CFB, GARS1, WFDC2, CREB1, PBX1, ACAT2, THAP12, ANG, TBC1D9, KIF20A, LTBP1, MEIS1, MDFIC, TCEAL9, ASB13, CD40, AXL, PALMD, LXN, HMGB3, IL7R, PDE2A,
APOC2, ANPEP, LAPTM5, CEACAM6, ZNF91, LUC7L3, AHSG, UBP1, GNAO1, CALD1, GPX1, MT1E, PCP4, CD300A, ACOX2, BUB3, ESPL1, FST, MS4A4A, TK1, ECHDC2, AKR7A3, GABBR1, CHEK2, CUL4B,
EMX2, SGMS1, NMU, PAPOLA, PRC1, ZNF430, ELANE, KIF15, GLUL, TSPAN6, HMMR, LANCL1, PER3, SPC25, FTO, SELENBP1, SLC26A2, LAIR1, CREB3L2, PRUNE2, SCGN, GPATCH8, FBN1, BEX1, NPC1,
MNDA, PSMD10, HMGN4, DPYD, AK4, ST3GAL6, DNPH1, MS4A3, DNMT3A, DNAJC9, SDC2, NUP107, GSTT2, TGM2, BPI, RNASE6, IPO9, APLP2, PHACTR2, NCAPD2, PRPF8, TADA2A, ARAP3, APOA2, CEACAM1,
GPC3, LMO3, RARRES1, SSBP2, ENPEP, RESF1, ERG, SLC2A4RG, NME4, EPHX2, SCD, GCK, TPM4, SMCO4, SUMO3, PFKL, ATXN7L3B, RNASE2, SAMSN1, DUT, TMSB15A, PRG2, NRGN, EPHX1, INSM1,
PLN, AKR7A2, CDK14, HES1, SEC24D, MAP3K5, MANSC1, EFR3A, FOXF1, MAD2L1, ASF1B, SPTSSA, RBKS, CAMKK2, TESMIN, ANKRD17, TMEM135, ADARB1, SIX3, SLC1A3, RASGRP1, PON3, TFEC
